# Betamethasone dipropionate_SNU-423

Organism: Homo sapiens
Source: Harmonizome dataset Tahoe Therapeutics Tahoe 100M Perturbation Atlas
Set type: drug perturbation
Association: gene-drug perturbation associations by differential expression of gene following drug perturbation
Measurement: gene expression by RNA-seq

Betamethasone dipropionate perturbation in SNU-423 cell line (Tahoe Therapeutics)

Increased expression (100):
- AKAP12 (A-kinase anchoring protein 12)
- FN1 (fibronectin 1)
- MYH9 (myosin heavy chain 9)
- FKBP5 (FKBP prolyl isomerase 5)
- TANC2 (tetratricopeptide repeat, ankyrin repeat and coiled-coil containing 2)
- FTH1 (ferritin heavy chain 1)
- ERRFI1 (ERBB receptor feedback inhibitor 1)
- LDHA (lactate dehydrogenase A)
- VEGFA (vascular endothelial growth factor A)
- SPARC (secreted protein acidic and cysteine rich)
- SDC4 (syndecan 4)
- HMGA2 (high mobility group AT-hook 2)
- FMNL2 (formin like 2)
- ZMYND8 (zinc finger MYND-type containing 8)
- TOP1 (DNA topoisomerase I)
- PCBP3 (poly(rC) binding protein 3)
- AGAP1 (ArfGAP with GTPase domain, ankyrin repeat and PH domain 1)
- IGFBP3 (insulin like growth factor binding protein 3)
- GBE1 (1,4-alpha-glucan branching enzyme 1)
- BICC1 (BicC family RNA binding protein 1)
- LPP (LIM domain containing preferred translocation partner in lipoma)
- HOMER2 (homer scaffold protein 2)
- SDK1 (sidekick cell adhesion molecule 1)
- PTPRJ (protein tyrosine phosphatase receptor type J)
- SOD2 (superoxide dismutase 2)
- FLNB (filamin B)
- SSBP2 (single stranded DNA binding protein 2)
- TBC1D8 (TBC1 domain family member 8)
- NDRG1 (N-myc downstream regulated 1)
- UBE2E2 (ubiquitin conjugating enzyme E2 E2)
- KCNMA1 (potassium calcium-activated channel subfamily M alpha 1)
- TSC22D3 (TSC22 domain family member 3)
- JAK1 (Janus kinase 1)
- RERE (arginine-glutamic acid dipeptide repeats)
- HIPK2 (homeodomain interacting protein kinase 2)
- CD44 (CD44 molecule (IN blood group))
- SIPA1L1 (signal induced proliferation associated 1 like 1)
- HIVEP2 (HIVEP zinc finger 2)
- ZSWIM6 (zinc finger SWIM-type containing 6)
- FNDC3B (fibronectin type III domain containing 3B)
- MYO1B (myosin IB)
- AKT3 (AKT serine/threonine kinase 3)
- ZFP36L1 (ZFP36 like 1 zinc finger CCCH-type)
- ABLIM3 (actin binding LIM protein family member 3)
- TNS3 (tensin 3)
- UTRN (utrophin)
- AKAP13 (A-kinase anchoring protein 13)
- C3 (complement C3)
- AGTPBP1 (ATP/GTP binding carboxypeptidase 1)
- PALM2AKAP2 (PALM2 and AKAP2 fusion)
- HLA-A (major histocompatibility complex, class I, A)
- CCBE1 (collagen and calcium binding EGF domains 1)
- EEF2 (eukaryotic translation elongation factor 2)
- MSN (moesin)
- ERBIN (erbb2 interacting protein)
- ANKRD11 (ankyrin repeat domain 11)
- DIAPH2 (diaphanous related formin 2)
- ACSL1 (acyl-CoA synthetase long chain family member 1)
- CTNNA1 (catenin alpha 1)
- OSBPL8 (oxysterol binding protein like 8)
- EGFR (epidermal growth factor receptor)
- HERC4 (HECT and RLD domain containing E3 ubiquitin protein ligase 4)
- CD109 (CD109 molecule)
- CLMP (CXADR like cell adhesion molecule)
- RBPJ (recombination signal binding protein for immunoglobulin kappa J region)
- MAGI2 (membrane associated guanylate kinase, WW and PDZ domain containing 2)
- KDM2A (lysine demethylase 2A)
- KTN1 (kinectin 1)
- VMP1 (vacuole membrane protein 1)
- FOXO3 (forkhead box O3)
- ASAP1 (ArfGAP with SH3 domain, ankyrin repeat and PH domain 1)
- MT1X (metallothionein 1X)
- LOX (lysyl oxidase)
- STC2 (stanniocalcin 2)
- NCOA3 (nuclear receptor coactivator 3)
- SPDYA (speedy/RINGO cell cycle regulator family member A)
- MED13L (mediator complex subunit 13L)
- ITGA5 (integrin subunit alpha 5)
- PLIN2 (perilipin 2)
- PTK2 (protein tyrosine kinase 2)
- EZR (ezrin)
- LIMS1 (LIM zinc finger domain containing 1)
- TIPARP (TCDD inducible poly(ADP-ribose) polymerase)
- HDAC9 (histone deacetylase 9)
- EPS8 (EGFR pathway substrate 8, signaling adaptor)
- PCBP2 (poly(rC) binding protein 2)
- POTEF (POTE ankyrin domain family member F)
- LRRFIP1 (LRR binding FLII interacting protein 1)
- INTS6 (integrator complex subunit 6)
- P4HB (prolyl 4-hydroxylase subunit beta)
- SMG1 (SMG1 nonsense mediated mRNA decay associated PI3K related kinase)
- ANKHD1 (ankyrin repeat and KH domain containing 1)
- ZFAND5 (zinc finger AN1-type containing 5)
- IL6ST (interleukin 6 cytokine family signal transducer)
- ADM (adrenomedullin)
- IGF2BP2 (insulin like growth factor 2 mRNA binding protein 2)
- ASCC3 (activating signal cointegrator 1 complex subunit 3)
- ADAMTS9 (ADAM metallopeptidase with thrombospondin type 1 motif 9)
- KLF9 (KLF transcription factor 9)
- CALR (calreticulin)

Decreased expression (100):
IER3, FTL, PGK1, VIM, TMSB10, NAMPT, GAPDH, CADM1, DCBLD2, MKI67, RPL12, PTMA, TOP2A, TMSB4X, MT2A, HSPA5, TPT1, RPL32, RPS24, RPLP0, ENO1, MARCKS, EGR1, GNAS, IL1RAPL1,
ARL6IP1, FRMD4A, B2M, CENPF, ANLN, NAP1L1, RPS8, KIF4A, KYNU, SCD, EXT1, PLPP6, RPL35, HSP90AA1, RPL23, SYAP1, ITGB1, BHLHE40, FAM162A, CTNNB1, RPL19, RPS3, BASP1, RPLP1, FRMD5,
ZNF292, RPL14, WSB1, PNRC1, RAI1, PSMA7, TUBB, RPS14, HMGB2, ARRDC3, RPL9, LGALS1, RPS19, PRR11, RPL37A, RPS6, RPL26, TKT, NFKBIZ, UBA6, ELL2, NCOA7, RACK1, RPL36, TM4SF1,
SMARCA1, SLC25A5, TMEM123, ARHGAP29, CDCP1, SMAD3, CALM2, HIF1A, NIPBL, LMNA, RAD21, CKAP2, JUN, NRN1, LOC112694756, TUSC3, NUCKS1, IER2, SF3B2, SHB, IGFBP7, RPS4X, IFI16, RPL18, ATP5F1E
